Organism: Homo sapiens
Source: Enrichr library LINCS L1000 Chem Pert
Set type: genes differentially expressed after treatment with a drug or compound
Resource: https://clue.io/

Up-regulated or higher (38):
ACOX1 ADD3 ALPG APOE APOOL ARHGAP32 ARIH1 ASB6 ASF1B ATXN2L AVIL BABAM2 BCKDK BCL10 BCLAF1 BUB1 CASKIN2 CCNI CLEC7A CTDP1 CTDSP1 CTNS DNASE1L2 DPT DYRK2
EIF5A EPN2 EPRS1 FGFR2 GAR1 GGT1 ITGB1BP2 PTPRF RAB11FIP2 SLC39A4 ST8SIA3 TMEM50A TP53BP1

Down-regulated or lower (46):
ABI2, ACAD8, ADAP1, ADCK2, ALDH1A2, ARID4B, ASCL1, ATP2A3, ATP6V0A1, ATP6V0A4, CALY, CCNB1, CEP85, CIZ1, CLTA, COIL, COPS7B, COPS8, COPZ1, COPZ2, CR2, FERMT2, GMNN, GNG5, HTR3A,
ISG20L2, ITGA4, KCNMA1, LRTM1, MLEC, MPP3, MPZL1, MTCL1, NR0B1, NR0B2, NRG1, PDGFRA, PIGB, PLXNB2, POU4F3, PRDM2, PTMA, PTN, SYNRG, TBXA2R, ZXDB

Gene list: CPC014 SKB 24H-pz0013-10.0
